Diethylstilbestrol-280 mg/kg in Corn Oil-Rat-Liver-5d
Rattus norvegicus, Enrichr library DrugMatrix

Set type: genes differentially expressed in rat or human cells and tissues after a compound
Resource: https://ntp.niehs.nih.gov/drugmatrix/

Up-regulated or higher (276):
Abcb11, Abcc3, Abtb2, Acad8, Ace, Acp3, Acsl4, Acta2, Adam10, Adgre5, Adh1c, Adora1, Adra1b, Adtrp, Agt, Ak3, Akap4, Akr1a1, Akr1b15, Akr1d1, Akr7a3, Anxa5, Aox1, Apoa1, Arf5,
Arih1, Arl5a, Armc10, Arpc1a, Asgr2, Asic3, Atp5f1d, Atp5mc3, Atp5pb, Atp6v1h, Azgp1, Baat, Banf1, Bsg, Btf3, Bzw1, C18h18orf32, C5h1orf210, Capn15, Cavin3, Cc2d1b, Ccng1, Ccr5, Cd14, Cdc45,
Cdkn2c, Cdo1, Cfi, Cidea, Cited4, Clic2, Clu, Cmbl, Cmpk1, Cnn3, Copb2, Cope, Cox14, Cox7b, Creg1, Crmp1, Crym, Cstb, Cyb5a, Cyp2c6, Cyp3a23-3a1, Dao, Dapk1, Dcxr, Dhrs1,
Dram2, Dusp11, Dusp2, Eef1b2, Eif2s1, Eif2s2, Eif3g, Eif4a1, Ephx1, Ephx2, Faap24, Fabp2, Fem1b, Fkbp11, Fkbp1a, Ftcd, Gabarap, Gars1, Gda, Gemin6, Ghdc, Glod5, Glyatl2, Gmppa, Gpha2,
Gphn, Gsta2, Gstm1, Gsta3, Gstp1, Gstt3, Hal, Herpud1, Higd2a, Hmga2, Hpn, Hprt1, Hrk, Hspa8, Hspb3, Ibsp, Inmt, Isyna1, Jagn1, Katnbl1, Kcna2, Klkb1, Kmt2b, Lage3, Lamp1, Ldlr,
Lmcd1, LOC679725, LOC680222, Manf, Mat1a, Mat2b, Mbd3, Mbl1, Mgat3, Mgmt, Mgst1, Mobp, Mphosph8, Mrnip, Mrps5, Myd88, Naxd, Naxe, Ncln, Ndufb8, Nipsnap1, Nme2, Npm1, Nptxr, Npy1r,
Nqo1, Nr0b2, Nrbp2, Nudt4, Olig1, Orm1, P4hb, Pabir1, Papss1, Pbld1, Pck1, Pcmtd2, Pcp4l1, Perp, Pfdn1, Pfkfb1, Pgap6, Pgrmc1, Pip5k1c, Pnpla2, Pold4, Ppm1f, Ppp1ca, Prdx1, Prdx4,
Psma6, Psmb3, Psmb7, Ptpn7, Pts, Rab5if, Rack1, Rai14, Ran, Rbm25l1, Reep6, Rexo2, RGD1561181, RGD1564906, Rheb, Rhoc, Rnf10, Rpl10, Rpl10a, Rpl23, Rpl29, Rpl32, Rpl35a, Rpl39, Rpl6,
Rps10, Rps11, Rps15, Rps17, Rps19, Rps20, Rps3a, Rps5, Rps6, Rps7-ps20, Rps8, Rpsa, Rrp7a, S100a16, S100b, S100g, Sars1, Sdf2l1, Sds, Sec31a, Selenbp1, Selenof, Selenow, Sephs2, Serf2,
Serpina3m, Serpina3n, Serpini2, Sert1, Shmt2, Slc27a2, Slc40a1, Slc48a1, Slc5a1, Slc6a18, Slc7a7, Slk, Slpi, Smad5, Spcs3, Spon2, Srm, Ssr3, Sult2a1, Tacr1, Tarbp2, Tas1r2, Tbca, Tceal9, Tgm2,
Tmem147, Tmem205, Tmem223, Tmem252, Tmem50b, Tmt1a, Tnf, Tnfrsf9, Tpsb2, Tpt1, Trappc6a, Trnt1, Tsku, Ugp2, UGT1A6, Ugt2b15, Use1, Usp2, Uxt, Vps25, Vps29, Vps51, Wdr13, Ywhag, Zeb1

Down-regulated or lower (324):
Acadl, Wbp2, Dgat2, Ldhal1, Psme1, Tst, Stt3b, Pon2, Fasn, Aldh6a1, Ndufb11, Fh, Slc22a7, Wfdc2, Kctd6, Tmem150a, Rbp1, Acly, Psma5, Psme2, Cdc50a, Ca3, Gys2, Uox, Alcam,
Rnase4, Selenop, Gamt, Rdh11, Alas2, Reln, Plpp3, Cyp7a1, Dpys, Stac3, Cyp2c11, G0s2, Rpl12, H1f0, Adipor2, Pttg1ip, Ndufv2, Dpyd, Pdia5, Tyrobp, Hmgn1, Mtarc2, Slc16a1, Acsl3, Map2k5,
Dynlt3, Rnls, Ndufa10l1, Avpr1a, Cyp2c22, Rcl1, Scarb1, Fcna, Slc19a2, Fads2, Cyp4f6, Ube2l6, Notch2, Comt, Vtn, Pmvk, Ece1, Psmb9, Acp2, Acsl1, Acadm, Slc39a8, Ppdpf, Fgb, Carhsp1,
Gck, Prg2, Htra1, Asgr1, Rida, Khk, Il33, Psmg1, Pemt, LOC100125365, Pmpca, Cp, Hspa5, Hp, Tsc22d1, Diaph1, Pgk1, Atp5f1a, Kynu, Cpa1, LOC120101643, Tmcc2, Mdh2, Psma4, C1qc,
Nfe2l2, Mgat4b, Anxa1, Tmed9, Phb2, Cd302, Sparc, Pecr, Nsdhl, Slc25a20, Zfp36l1, Ctsc, Cyp51, Tent2, Helz2, Sult1a1, Ethe1, Idi1, Egfr, Serpind1, Pgcka1, Nipsnap3a, Npc2, Stmn1, Cox5a,
Cdh1, Gckr, Gnmt, Bckdhb, Tmed7, Lipc, Mogs, Cdip1, S100a9, Crot, F10, Pigr, C3, Pgrmc2, C1qb, Slc25a25, Gls2, Bkgd, Slc6a13, C9, Fdft1, Crem, Uqcrc2, Slc38a3, Tm9sf2,
Papss2, Mlycd, Plg, SULT1C1, Pyroxd2, Urah, Slc10a1, Kmo, Ccl6, Ebp, Upb1, Tcp1, Apoc1, RGD1565157, Hspe1, Ankrd13c, Ces1c, Fmo1, Fabp7, G6pc1, Lhpp, C13h1orf115, St3gal6, Echdc1, Aadac,
Lrp1, Vkorc1, Pitpnb, Gjb1, Kank1, Nrep, Trappc1, Tubb4b, Ndufa3, Tars1, Msmo1, Abcc6, Apoa5, Prph, Lcat, Cyp3a18, Smpd1, HSD3B, Isca2, Acat1, Acss2, C1qa, Cyp1a2, Csrp1, Ninj1,
Pnp, Sumo3, Gbe1, Sod1, Sypl1, Hadh, Ang, Apoe, Wbp1l, Mtarc1, Atf3, Fmo3, Ei24, Atp5f1c, Rcbtb2, Apoa2, Arap1, Fetub, Canx, Rbis, Fbxo7, Fads1, Lypla1, Insig2, Mpnd,
Plaat3, Prodh2, Fabp1, Mxd4, Mpc1, Fbp1, Nit1, Sdhd, Oaf, Igfbp3, Srd5a1, C1s, Bola1, C4bpa, Nme3, Fth1, Esd, Vdac2, Cyp2a2, Atp5mc1, Hnrnpm, Cyp2e1, Csad, Cd74, Sult1e1,
Snrnp25, Glul, Rab38, Sc5d, Slco1a1, Tmem97, Nlgn2, Cpb2, Gc, Hsd17b2, Aldh3a2, Rarres2, Itih3, Ahcy, Hao2, Apcs, Alad, Hacl1, Atp1b1, Acox1, Napa, Ppp1r3c, Nr1h4, Cxxc5, Macroh2a1,
C4bpb, RGD1565889, Maob, Fcgrt, Hrg, Alb, Acaa2, Etfb, Il1rap, Pnrc1, Ldha, Dhtkd1, Eci3, Samm50, C2, Spp2, Xpo7, Scp2, Gucy1b2, Stat2, Abi1, Pdia3, Serpina3c, RT1-Da, Swi5,
Pon1, Urod, Psmc1, LOC685548, CES5, Slco2b1, Tram1, Itih4, Gk, Ndufb10, Mvd, Ddc, Clpx, Ehhadh, Cela1, Tmem254, Slc22a1, Sdf4, Sigmar1, Serpina10, Pah, Cxcl12, Popdc2, Nt5e
